Set: MTHFD2
Species: Homo sapiens
Database: Harmonizome dataset LINCS L1000 CMAP CRISPR Knockout Consensus Signatures
Description: methylenetetrahydrofolate dehydrogenase (NADP+ dependent) 2, methenyltetrahydrofolate cyclohydrolase. This gene encodes a nuclear-encoded mitochondrial bifunctional enzyme with methylenetetrahydrofolate dehydrogenase and methenyltetrahydrofolate cyclohydrolase activities. The enzyme functions as a homodimer and is unique in its absolute requirement for magnesium and inorganic phosphate. Formation of the enzyme-magnesium complex allows binding of NAD. Alternative splicing results in two different transcripts, one protein-coding and the other not protein-coding. This gene has a pseudogene on chromosome 7. [provided by RefSeq, Mar 2009] (NCBI Entrez Gene Database, 10797)
Link: https://ncbi.nlm.nih.gov/gene/10797
Set type: gene perturbation
Association: gene-gene associations by differential expression of gene A following perturbation of gene B
Measurement: gene expression by L1000 assay

Increased expression (248):
CXCR4, SSBP2, S100P, NRN1, MAL, CRIP1, LTF, SOX9, WASHC4, EIF5A, LUM, IFI27, VAV3, PIN1, MME, IFI6, CHAC1, COL3A1, MAGEA3, LEF1, F13A1, WNT5A, MMP11, COL5A2, ATF3,
AKAP12, MID1IP1, DEFB1, LY96, ISG15, TNFSF4, ARHGEF3, HNRNPL, ELF1, PCK2, FLRT3, CCDC92, NEFH, GULP1, PHYH, HOXB6, IARS2, CRABP2, PCOLCE, PPP1R15A, LPAR6, CSRP3, NQO1, SLC7A11, ACOX2,
C1orf115, BST2, SULT1A1, CALML5, KYAT3, MAGEA12, DHTKD1, SLC1A1, COX7A1, FBXL12, LYZ, IFI44, GMFG, MAFB, DUSP10, GREM2, CD52, RNASE6, PRSS21, ZNF91, GPSM3, HIRA, HSPB1, GARS1, PRAME,
AKAP8, H2AC6, DHRS2, EIF2S3, STEAP1, ZNF586, SELE, ATP6V1D, LZTFL1, KLF6, RCAN1, MX2, MMD, H2BC12, SPR, HOXB7, BID, TESC, TGIF1, SPEN, GNG5, RHOBTB1, IRF7, CHPT1, HHEX,
SHOC2, TRIB3, NID1, COL6A3, QPRT, MOCOS, IFRD1, SRGN, AP1AR, ASS1, DSC2, MT1X, PCLO, HOXB2, DYNLL1, ERBIN, ROBO1, NELL2, MREG, IER2, SNRPB, TPM4, TWF2, COL1A2, TFPI,
UBE2J1, GFOD3P, CDC42SE1, RNASET2, TRPS1, TMEM45A, IFITM3, NQO2, COG7, PLA2G4A, MMP7, TCL1A, TMX4, ADPRM, PPID, RFX5, VKORC1, SMYD2, CKS2, HLA-DRA, CD99, TMEM268, LRRFIP1, GOT1, SPATA2L,
FZD1, C19orf53, PLEKHO1, COL11A1, MRPL34, PIP5K1A, CTNNB1, S100A11, CCNA2, CES1, CBFB, POLR2I, CLDN10, HAL, RHCG, HS2ST1, NINL, H2BC21, ICAM2, LSM8, CERS2, UBQLN2, HLA-DPA1, ECHDC3, NDUFAB1,
CD40, CPT1A, PDP1, KLK8, HOXC6, GLOD4, NME4, DNAJB2, IQGAP2, CFAP20, EIF4A1, H1-0, ASNS, GSTT1, CCNB1IP1, ZNF652, IL2RG, STAM, SERPINA5, SERPINB2, MSX1, PRKACA, ZNF426, MACIR, CARHSP1,
BRD4, TAF10, MTARC2, ADAT1, GLRX2, PITX1, USP18, ZNF217, HPD, POLDIP2, CSTA, IFITM2, PLCB1, SEC23A, MUC5AC, IGFBP2, ALDH9A1, LTB, HSPE1, AZGP1, RPS5, RPS26, NHS, RAD23B, ARL4A,
RARRES2, TFDP2, BLVRB, G3BP1, ZNF184, GABARAPL2, KYNU, GPM6B, NTAN1, CNOT9, RAB25, CA12, RPS27L, MDFIC, ERF, RELB, HSPA8, DDIT3, TNFAIP3, CDR2, ATF5, FBRS, BOLA1

Decreased expression (249):
SPRED2, MAP7, TFPI2, AQP1, ABCC4, CXCL9, FGFR3, MAMLD1, XPO7, AREG, SFRP1, MTHFD2, PFN2, SLC38A1, IDO1, GPX3, PLAT, MYBL1, KANK1, PTPRD, DTX4, PTGS2, CXCL10, AKR1C3, AGTR1,
RRAGA, SORL1, AKR1C1, ADAM10, CX3CR1, CASP1, BASP1, HTRA1, MAOA, CBX1, RBPJ, TNS3, CPE, KCNJ16, CCL4, LAMB1, SLC2A5, RGS5, PLPPR1, MYH11, ODC1, PDIA6, DENND2D, CSGALNACT1, CASP10,
PFKM, TIMP3, BCAT2, PELI1, EPHB2, ADGRF5, FHL1, GLS, ELN, PTP4A3, MN1, ASCL1, KCNJ15, SEC14L1, MCTP2, AKR1C2, TIMP4, RGS17, MICALL1, TNC, CD8A, MYOF, LDOC1, GBP1, AOC1,
CD9, SCGB1A1, REG3A, ATP8A1, KHDRBS3, GPNMB, FNDC3B, DPYSL3, CTBP2, SGK1, COL4A3, C3, SFTPB, HLA-DQA1, ADCY1, MUC2, SLC20A1, ST18, COPS7A, UCHL1, SFN, ATP10B, SYNM, LPCAT1, COL4A6,
MXRA7, IL11, CERK, TENM4, ALDH2, GLUL, TLR2, TSPAN12, SIK1, GZMK, GSN, TRIB2, E2F2, ASXL2, ACTG2, APOD, SEL1L3, GLDC, PPM1B, SCPEP1, CD38, ABCB1, CP, DNM1L, IRAG2,
DAPK1, SLC3A1, DKFZP586I1420, TBC1D9B, PSME4, UTRN, MAP4K3, VTCN1, CDC42EP3, F2RL1, MLEC, MAP3K8, ANOS1, ME3, SPON1, CIT, SCRG1, MLLT3, PLAAT4, ZBTB38, IL18, HAVCR1, TXNIP, CHKB, TMT1A,
MSH6, C2CD2, TMEM255A, PAK1, HMGB3, PTK2, PSMD2, IGSF6, EGFR, IPO13, LRP4, GSTA4, C4BPA, PDGFD, KDM5D, ELOVL5, TFF3, OXTR, SMARCA2, AXL, REG1B, MAPK9, APLP2, YPEL5, ATP10D,
SPOCK1, GNA13, MAP3K5, PBX3, PFKFB3, MPRIP, KAT2B, CPSF4, SCN3A, C14orf132, ADGRL3, OLIG2, DDAH1, SMAD7, SPAG9, ARHGAP22, KRT5, COQ8A, MMP1, DCX, TGM2, RBPMS, UPK1B, LRIG1, ADAM9,
PROCR, TBC1D12, FAM30A, TKTL1, SEMA3C, FSD1, BAMBI, SNX11, PRF1, PPP1CB, CCL5, KIAA0930, FCGBP, SIRT3, PID1, OLR1, CILP, ESRP1, LIMA1, REEP1, TNIK, FOCAD, MAPK10, ARSL, PDGFA,
MERTK, MT1E, KCNS3, PLAAT1, EIF3F, PRKCZ, POSTN, ASAP2, GRAMD2B, CTNND2, YBX1, CBX6, TCF7L1, FGL2, RTN4, SRI, PTPRZ1, CSNK1E, TTC3, TCERG1, NUCB2, ADAM28, TRIM29, STK17A
